Organism: Homo sapiens
Source: Enrichr library LINCS L1000 Chem Pert
Set type: genes differentially expressed after treatment with a drug or compound
Resource: https://clue.io/

Up-regulated or higher (54):
- ADK (adenosine kinase)
- ALOX5AP (arachidonate 5-lipoxygenase activating protein)
- ARHGEF10 (Rho guanine nucleotide exchange factor 10)
- B9D2 (B9 domain containing 2)
- BBIP1 (BBSome interacting protein 1)
- BIRC3 (baculoviral IAP repeat containing 3)
- BNIP2 (BCL2 interacting protein 2)
- BTD (biotinidase)
- CA3 (carbonic anhydrase 3)
- CAND1 (cullin associated and neddylation dissociated 1)
- CAND2 (cullin associated and neddylation dissociated 2 (putative))
- CASP1 (caspase 1)
- CLEC7A (C-type lectin domain containing 7A)
- CMAS (cytidine monophosphate N-acetylneuraminic acid synthetase)
- CST6 (cystatin E/M)
- CTBP2 (C-terminal binding protein 2)
- CTTN (cortactin)
- CUL9 (cullin 9)
- DHX9 (DExH-box helicase 9)
- DTNA (dystrobrevin alpha)
- EI24 (EI24 autophagy associated transmembrane protein)
- EIF4ENIF1 (eukaryotic translation initiation factor 4E nuclear import factor 1)
- EIF5A (eukaryotic translation initiation factor 5A)
- EYA2 (EYA transcriptional coactivator and phosphatase 2)
- FAH (fumarylacetoacetate hydrolase)
- HAVCR1 (hepatitis A virus cellular receptor 1)
- HNRNPA3 (heterogeneous nuclear ribonucleoprotein A3)
- HOXB8 (homeobox B8)
- HTR5A (5-hydroxytryptamine receptor 5A)
- ID3 (inhibitor of DNA binding 3)
- ID4 (inhibitor of DNA binding 4)
- IFNGR1 (interferon gamma receptor 1)
- IFNW1 (interferon omega 1)
- IL16 (interleukin 16)
- INPP5D (inositol polyphosphate-5-phosphatase D)
- JUN (Jun proto-oncogene, AP-1 transcription factor subunit)
- KIF18B (kinesin family member 18B)
- KIRREL1 (kirre like nephrin family adhesion molecule 1)
- KLK13 (kallikrein related peptidase 13)
- KNL1 (kinetochore scaffold 1)
- L1CAM (L1 cell adhesion molecule)
- LMO4 (LIM domain only 4)
- NPFFR1 (neuropeptide FF receptor 1)
- NR3C1 (nuclear receptor subfamily 3 group C member 1)
- OGFOD1 (2-oxoglutarate and iron dependent oxygenase domain containing 1)
- PRDM5 (PR/SET domain 5)
- PSMB5 (proteasome 20S subunit beta 5)
- PTGES (prostaglandin E synthase)
- RADX (RPA1 related single stranded DNA binding protein, X-linked)
- SNTB2 (syntrophin beta 2)
- TBC1D1 (TBC1 domain family member 1)
- TBC1D9 (TBC1 domain family member 9)
- TMEM62 (transmembrane protein 62)
- WDR7 (WD repeat domain 7)

Down-regulated or lower (84):
AAK1, ACTB, ACTG1, ACTN4, AGBL2, AK2, AKAP13, ALDH3B1, AMD1, ANKRD36BP2, ANXA11, AP3S2, APOC4, APOF, APOL5, ARHGAP35, ARHGEF3, ARMH3, ARRB2, ASCL1, ASGR2, ASMT, ATP2A3, ATXN7L1, B4GALT3,
BABAM2, BAIAP2, BLK, BNC2, BRCA2, C14orf93, CASKIN2, CASP10, CCKBR, CCL18, CCL5, CCR3, CCR9, CD3G, CD6, CDKN1A, CENPN, CES3, CHD3, CLN5, CNOT4, CRB1, DCAF6, DECR1, DHX9,
DSP, DUSP3, DUSP7, ELAVL4, ELK4, ETF1, FASTKD1, FLT1, FOLH1, GABRP, GBE1, GNAQ, GPR161, HADHB, HARS1, HCG4, KIF14, LAGE3, LBR, LSR, MNAT1, MYL9, PAGR1, PGGHG, PIP4K2B,
RAB27A, RBM15B, STAT5B, SYNE2, TIMELESS, TM9SF3, TMEM267, TOPBP1, ZC2HC1C

Gene set: CPC007 MCF7 24H-BRD-K27484191-10.0
